Organism: Homo sapiens
Source: Harmonizome dataset NIBR DRUG-seq U2OS MoA Box Gene Expression Profiles
Set type: drug perturbation
Association: gene-drug perturbation associations by differential expression of gene following drug perturbation
Measurement: gene expression by RNA-seq

Increased expression (4):
- MRPL52 (mitochondrial ribosomal protein L52)
- RPS29 (ribosomal protein S29)
- RPL38 (ribosomal protein L38)
- RPL35 (ribosomal protein L35)

Gene set: AA-19-SX47_1uM
Dose=1uM, 2-(3,4-Dichlorophenyl)-1-[2-(1-pyrrolidinylmethyl)-1-piperidinyl]ethanone, OPRK1 agonist targeting OPRK1 (Novartis, 5244802)
Link: https://pubchem.ncbi.nlm.nih.gov/compound/5244802
